Organism: Homo sapiens
Source: Harmonizome dataset LINCS L1000 CMAP Signatures of Differentially Expressed Genes for Small Molecules
Set type: small molecule perturbation
Association: gene-small molecule associations by differential expression of gene following small molecule perturbation
Measurement: gene expression by L1000 assay

Increased expression (81):
1060P11.3 ABLIM1 ACP3 ACSL1 AHNAK2 AKAP13 AQP3 CALML4 CD52 CD55 CDK19 CEBPD CFD CITED2 CPM CRIP1 CYB5A DDIT4 DDX3Y DNAJB1 DTX4 DUSP1 FASTKD5 FKBP5 FOXO3
FSTL3 GLRX GLUL GNAS GOLM1 GPM6B IRS2 ITGA5 KLF6 KLF9 KLK2 LAMB1 LTF MAOA MKNK2 MOCOS NDRG1 NEBL NEDD9 NEFH NEFM NFATC3 NFKBIA NNMT NUPR1
PDLIM1 PEG10 PER1 PLA2G2A PLIN2 PPARG PXN RORA S100A8 S100A9 S100P SCG2 SERPINE1 SIK1 SLC26A2 SLC2A3 SLC2A5 SLPI STAT1 TACC2 TCIM TIPARP TMEM100 TMEM255A TMEM45A
TMX4 TREM1 TRIM2 TSC22D3 ZBTB16 ZFP36

Decreased expression (60):
APP ARL4C ATP8B4 CADM1 CCL2 CDC42 CDC45 CDCA4 CEP15 CLU COL1A1 CPA3 CXCL12 CXCL14 CYBRD1 DNAJC6 DUT ENPP1 EPCAM EREG ESR1 FEZ1 FLOT1 FOSL1 GREM1
H1-2 H2BC12 HAT1 ID1 ID2 ID4 IER3 IGFBP3 LAPTM4B LIG1 MAP7 MARCKS MMP7 NTRK2 OAT PDGFA PLAU PMP22 PRR7 PTGS2 PTPRN2 RAP1GAP RBBP8 RNASE1 RPA3
RRM2 SERPINI1 SLC27A2 SNAP25 SOX9 SPARCL1 THBS1 TPBG TPSAB1 YWHAE

Gene list: BRD-A15297126_FLUOCINONIDE_A549_24.0_h_10.0_um
